Set: CPC015 NPC 24H-deguelin(-)-10.0
Species: Homo sapiens
Database: Enrichr library LINCS L1000 Chem Pert
Set type: genes differentially expressed after treatment with a drug or compound
Resource: https://clue.io/

Up-regulated or higher (31):
GRID2 DTL CYP2W1 AP3S2 STK10 CYP2J2 ASRGL1 EFCAB11 MAIP1 THAP11 SYNGR3 CBLL1 ERLIN1 EPAS1 RRP8 APOE GOLPH3 CTF1 GYS1 CDHR1 RBM15B CCL25 RRN3 CUL5 CD40
SLC27A3 ABCC8 CLCN7 GABBR2 SNCA H2BC8

Down-regulated or lower (30):
- CCND3 (cyclin D3)
- KRT31 (keratin 31)
- ALDOA (aldolase, fructose-bisphosphate A)
- SPDL1 (spindle apparatus coiled-coil protein 1)
- AKR1B1 (aldo-keto reductase family 1 member B)
- ADSL (adenylosuccinate lyase)
- FMO5 (flavin containing dimethylaniline monoxygenase 5)
- HPCA (hippocalcin)
- CA6 (carbonic anhydrase 6)
- DDX28 (DEAD-box helicase 28)
- AFF1 (ALF transcription elongation factor 1)
- FOLH1 (folate hydrolase 1)
- BCL6 (BCL6 transcription repressor)
- PRPF18 (pre-mRNA processing factor 18)
- TJP1 (tight junction protein 1)
- TGFBR2 (transforming growth factor beta receptor 2)
- CLEC1B (C-type lectin domain family 1 member B)
- ARAP3 (ArfGAP with RhoGAP domain, ankyrin repeat and PH domain 3)
- GNAS (GNAS complex locus)
- COPZ2 (coat protein complex I subunit zeta 2)
- IKBKE (inhibitor of nuclear factor kappa B kinase subunit epsilon)
- RALA (RAS like proto-oncogene A)
- HNRNPH2 (heterogeneous nuclear ribonucleoprotein H2)
- HTR5A (5-hydroxytryptamine receptor 5A)
- ASB8 (ankyrin repeat and SOCS box containing 8)
- NALF2 (NALCN channel auxiliary factor 2)
- FBXL12 (F-box and leucine rich repeat protein 12)
- CCL5 (C-C motif chemokine ligand 5)
- FLAD1 (flavin adenine dinucleotide synthetase 1)
- CACNG1 (calcium voltage-gated channel auxiliary subunit gamma 1)
